Organism: Homo sapiens
Source: Enrichr library LINCS L1000 Chem Pert
Set type: genes differentially expressed after treatment with a drug or compound
Resource: https://clue.io/

Up-regulated or higher (180):
ABRAXAS2, ACKR4, ADAM10, ADAMTS7, ADCYAP1, AGK, AK2, AKR1B1, AMDHD2, ANGPTL2, ANKRD10, ANKRD17, AOX1, AP2S1, APOO, APPBP2, AQP1, ARHGAP33, ARHGAP35, ARID5B, ARL6IP1, ATP11A, ATP1A1, ATP2B1, ATP2B3,
ATP2C1, ATP6V0A2, ATXN10, ATXN7L1, BAG4, BAP1, BCLAF1, BNIP3L, BTD, BTN2A2, C11orf71, C1orf35, CA14, CA4, CACNG4, CACNG5, CALU, CAPN10, CARMIL1, CCDC59, CCHCR1, CCL25, CCN2, CCR9, CD40,
CD44, CDC40, CDK11A, CDK13, CFH, CHD8, CKB, CLDN7, CLN8, CLTB, COPZ2, CSNK2A1, CYP2J2, DGCR11, DHPS, DHRS12, DLAT, DNAAF2, DPM2, DSN1, DUSP5, DYNC1LI1, E2F3, ECH1, EDA,
EGFR, EI24, EMC7, EN1, EVI5, FAM149B1, FAM153A, FAM174C, FBXL12, FGA, FGF5, FGF6, FLOT1, FOXC2, FRY, FZD3, FZD8, G3BP1, GABRB3, GALNS, GCFC2, GLP2R, GPR107, GPRASP3, GRM8,
GULP1, GZMA, HAX1, HBB, HCFC2, HDAC6, HFE, HIC2, HLA-C, HNF4G, HNRNPAB, HOMER2, HOXD1, HSPG2, HTR2C, HTR3A, HTR5A, HUNK, HUS1, IGHA1, ISOC1, ITGA4, ITGB4, ITM2B, ITPR1,
JPT2, KDM4A, KIF18B, KIF20A, LAP3, MYOZ2, NABP1, NALF1, NOS3, NOX4, NPM1, NR3C1, ODR4, OGFRL1, OXA1L, OXSR1, P4HA2, P4HTM, PAN2, PCGF2, PCM1, PDS5A, PHKB, PIK3R3, PKP3,
PPP1CA, PRCP, PRKAG2, PSMA2, PWP1, RAB3GAP2, RAD50, REG1CP, RHOA, RHOV, RNF167, SH3BP5, SIRT3, SLC35A1, SORBS3, SPACA9, SPR, SUB1, SYK, TAF1A, TAF4, TBC1D1, TERF2IP, TG, TLCD3A,
TRIM13, UBQLN2, UTP14A, ZC3H7B, ZNF586

Down-regulated or lower (85):
BRD4 EGOT SCP2 BHLHE40 CRISP3 CASP3 IFFO1 AKAP13 DSP DAXX ACOT7 NUS1P3 HADHB DEGS1 DHRS2 CEP135 ACTL7A ADAM17 OR10J1 PUM2 ANK2 KIF14 RREB1 HMG20B ASB4
CACYBP HLA-DRA ZSCAN18 CRY2 GFI1B EIF1AX GRID2 CRK ARHGAP25 SINHCAF ASF1A ANKRD12 CACFD1 IL16 WDTC1 CENPM CASKIN2 NR0B2 DOCK6 AOAH ZSCAN2 ARAP2 AFF1 FAM163A NGRN
ELK4 DNAH3 EIF1 CALHM2 NR0B1 RECK LOC1720 HLTF DCAF8 CLN3 BLNK ARPC2 MELK CD81 DBR1 CHD3 RFX5 ATP5MG BCR AGGF1 STXBP2 RAB27A OGT GNG11 PSMC6
RPL39L HLF ASRGL1 DICER1 ACAA1 STAT5B EP300 COL8A1 AP3S2 ZSWIM1

Set: CPC006 NCIH596 6H-narciclasine-10.0
